A549 JNJ-7706621 1ΜM 24H
Homo sapiens, Enrichr library Sciplex Drug Perturbation Signatures 2025

Set type: genes differentially expressed after treatment with a drug or compound
Resource: https://jaspar.elixir.no/

Up-regulated or higher (500):
KRT18, DIAPH3, TRIML2, TIMELESS, HNRNPU, HADHA, NUP153, INAVA, BAZ1A, FANCM, ZNF43, ZHX3, PCMT1, WASHC5, ANXA1, SMAD3, SPTAN1, ASF1B, GRIN2B, PPHLN1, HSPH1, ASPM, HACD3, PSMC5, HIPK2,
ITPK1, PPCDC, ANXA4, KIF21A, USP32, PCDHB16, PLCE1, MCM4, TBC1D14, KIF3C, FLOT1, ECI1, PITRM1, PITPNA, LACTB2, NFATC2IP, BSG, MGST1, ZC3HAV1, PARVB, S100A10, IQGAP3, CHCHD3, HSPA14, HAVCR1,
PLEKHA6, ACTN1, DNM1, TEAD1, GFPT1, NFKBIB, CPNE4, SLIT3, UBE2H, GALNT15, MYO1B, TSC2, AKR1B1, CYP24A1, MAPKAP1, POLA2, CAPN2, GALNT2, LDAH, FMN1, S100A4, TXN2, ARMC9, ABTB3, DZIP1,
NT5C3A, TSR1, ZC3H3, PBX1, PLOD1, KIAA0753, UBQLN1, KRT8, GPBP1L1, CALM1, HNRNPC, ARPC4-TTLL3, WWOX, TCP11L1, DNPH1, PKM, SIMC1, NOL10, HECTD4, FBXO17, AKR1B10, KIF14, POLR2A, RANGAP1, ABHD12,
PSME4, CACYBP, AKR1C1, DENND1A, ZNF106, TPST1, ETFB, TRAM1, UGDH, UBE2Z, RPLP2, ORAI2, SCAPER, EPDR1, PHF20, SOAT1, ARID4B, STEAP2, MCCC2, DENND5A, RNF19A, NDUFAF6, GPX2, USP8, FASTKD1,
RNF43, HNF1A, SNX1, MGST3, FBXO28, ERLEC1, PRKDC, PRKAR2A, SLC1A4, LATS1, PHLDA2, ZNFX1, PPM1L, TMPRSS4, GAPDH, MYOF, MAD1L1, SEC61A1, MBNL1, AP1S3, EPAS1, ACOD1, EMC3, MYCBP2, GCN1,
CNNM1, LRPPRC, MORC4, RPS19, XRCC2, TMEM123, UBE2G1, ATAD2, MYO5C, CSTF3, PABPC1L, MKNK2, MACF1, APTX, EXD2, SLC4A2, NXPE3, PRICKLE1, MAP4K4, MPG, NCOR2, ASCC3, SELENOI, SLC52A2, MYO19,
ALG8, TM4SF4, LARP1, PAQR5, DNMT1, PON3, UBE2G2, AKR1C2, BRCA2, SEMA3A, TOP3A, NRCAM, DST, LDHA, NAE1, ARHGAP18, SYBU, CHST11, DNAJC22, PROCR, PGAP2, BICD1, EMP3, NDUFS8, DHX37,
NHSL1, CNOT1, VRK3, PSMC4, ACTR1A, CHCHD2, CLIP1, NINL, XPO6, STAT6, PPM1G, MDM2, FRMD5, TOB1, EIF2AK4, SCFD2, GNPDA1, MAP7, CLDN2, SLC7A7, EPC1, TMEM97, ABCC2, GCNT2, KPNB1,
PERP, FAU, RTN3, ARPP19, ZZZ3, EHMT1, ZWILCH, TDRD3, TRIP4, KCNQ5, ARL4C, HIBADH, RNF13, PRAG1, SUGP2, HSPA8, SCD5, MAP7D1, RPL23A, SERPINE1, SLC3A2, RNF213, ATP5MJ, BLTP2, GPHN,
HPS5, GSTP1, RAD51C, SNX19, DENND5B, ZFR, CEMIP2, MAP4, LARP4B, TUG1, NCAPD2, RUVBL2, ACLY, PPP1R12B, MELK, XPR1, ANKRD17, EVA1C, PIGX, PIGL, TBXAS1, ATP5F1E, RTTN, TRAP1, HMGCS1,
MRPL13, KDELR1, LHFPL2, CENPP, POLR2L, AOPEP, CKAP4, KNTC1, PRRC2B, PCNX1, CENPF, PDS5A, HMOX1, POLK, PRKCA, SANBR, RNFT2, OSBPL3, ACYP2, ANP32B, PTPRJ, AMBRA1, SIL1, PPP3CA, COL5A2,
HYKK, RAB10, SMYD3, SMOX, SEPTIN9, ITGA3, ZNF680, MTA3, RARB, RPL37, JUP, HPGD, NFAT5, CLPTM1, LMF2, ABCC1, RPL13A, MGA, AUH, NAV3, RPS4X, FLII, FAT1, SAE1, RNF10,
PLEKHM2, ACBD6, ALDH1A1, CPSF6, ZMYND8, PLAA, MRTFA, TPI1, HSPG2, TPM3, MAP4K5, AHCYL1, SIPA1L3, PRIM2, FARS2, PIGB, HSPA4, PARP1, DNAJA1, DCBLD2, R3HCC1L, NSMCE2, NRG1, HDLBP, RAP1GAP,
GPRC5A, CAMK2D, ZHX2, CD151, UBL4A, ZBTB38, TNS3, MYO5A, CENPB, ESF1, SUMF2, COASY, TUBB, AKIRIN1, DCAF6, FLNB, NQO1, STAT5B, NAA25, RPL37A, KRCC1, PIK3C2A, TNFSF15, CCT3, ZNF586,
TMEM245, KIF18B, TBC1D5, CLUH, VPS37A, ANXA2, ITGA6, RABGAP1, ANKS1B, MARCKS, DYNC2H1, TM9SF3, RIC8B, THEM4, SFXN1, DOCK1, CPPED1, POLA1, NPAS2, PFN1, GALNS, RAP1GDS1, SNRNP70, FBXL5, ETFA,
ICMT, ALDH3B1, TGFB2, RBL1, FRMD3, SLC25A2, S100A6, BCL2L1, REST, DDB2, RPS2, PUM3, SAFB2, SLC7A5, SRPK1, RHBDF2, GALNT1, CCDC88A, SCRN3, MTFMT, CRTAP, NUP210, RAD51B, ATP1B1, MORF4L2,
NUMB, TUBA1C, ATXN10, NECTIN2, ASAP1, TSPAN14, PLP2, G6PC3, RBM47, BRI3BP, MICAL3, PSMB1, ENO1, XPO1, ATP2B1, TRIM26, TRIM56, TSKU, DGKD, MRPS34, PSMD14, NFE2L2, SLC16A4, IKBIP, TBX3,
B4GALT5, DSG2, DCAF5, EEF2K, ZNF618, ATRAID, CMIP, AZIN1, PUDP, SPAG1, PTMA, ALDH3A1, PDIA6, UBTD2, SLC25A12, FANCI, MCPH1, TNKS, KDM2A, RNASE12, ACACA, CA12, AUTS2, PRC1, SLC39A14,
MAST4, HSP90AA1, HSP90AB1, ARL15, MGAT5, CEACAM19, LOC112694756, SSH2, HDAC4, TOMM20, CST1, CHORDC1, EMC8, NUCB1, NEIL3, EZR, SCLT1, ATP6V1A, UBE2K, NCEH1, TASOR2, TOB2, GALNT10, FAM193A, PDE7B

Down-regulated or lower (500):
ABCC3, ABCD3, ACTR3, ADAMTS10, AFAP1, AGFG1, AGR2, AHNAK, AHNAK2, AK1, AK3, AKAP12, AKAP13, AKT3, ALCAM, ALDH18A1, ALDH2, ANK3, ANKAR, ANKIB1, ANKMY1, ANKRD28, ANKRD44, ANO6, APP,
ARF4, ARHGAP24, ARHGEF12, ARHGEF28, ARID2, ARIH1, ARPC2, ARRB1, ATF7IP2, ATOSA, ATP1B3, ATP6V0A1, ATRX, ATXN2, ATXN3, B4GALT1, BAIAP2L1, BASP1, BAZ1B, BCAP31, BCAS1, BCAS3, BCAT2, BDP1, BLTP1,
BMPR1B, BMPR2, BRCA1, BRD10, BRWD1, BTBD2, BTG1, C5, CACNA2D1, CADM1, CADM2, CALD1, CALR, CALU, CAMKMT, CANX, CARNMT1, CCDC91, CD55, CDC27, CDC42EP3, CDC50A, CDK13, CDR2, CDS2,
CELF1, CFH, CHD1L, CHD9, CHGB, CLASP1, CLINT1, CLMN, CLTC, CLU, CNNM2, CNTLN, CNTN1, CNTNAP3B, COA1, COG5, COL4A4, COL4A5, CP, CPNE8, CRTC3, CSGALNACT1, CSNK2A2, CTBP2, CTCF,
CWC25, CYB5B, CYP20A1, DAND5, DAPK1, DDX6, DENND11, DHRS3, DKK1, DLG5, DNAAF9, DNMBP, DSPP, DYM, DYNC1LI2, ECPAS, EFNA5, EHBP1, EIF3A, EIF3K, EIF4G3, EIPR1, ELF2, ELL2, ELP3,
EML4, ENAH, ENOSF1, EPB41L1, EPB41L4A, EPS8, ERC1, ERCC6L2, EXOC4, EXOC6B, EXT1, FAM107B, FAR1, FARP2, FBXL20, FBXO11, FBXO16, FBXW7, FCGBP, FDPS, FGA, FGB, FGFR1, FGG, FHIT,
FILIP1, FLNA, FMNL2, FN1, FNDC3A, FNDC3B, FOCAD, FOSL1, FOXP1, FTH1, FTL, FTO, FUS, FYCO1, GABRB3, GATAD2B, GBE1, GCLM, GLIS3, GNAQ, GNAS, GNB1, GNB5, GOLGA4, GPATCH8,
GPC6, GPCPD1, GPR135, GPRIN3, GSPT1, GULP1, HEATR5B, HERC1, HIP1, HNRNPL, HNRNPM, HNRNPUL1, HOOK3, HP1BP3, ICE1, IGF1R, IGSF11, IL6ST, ILF3, INPP4B, INVS, IPO9, IQCJ-SCHIP1, IRS2, ITGB5,
ITSN2, JADE1, JMJD1C, KANK1, KANSL1, KAT6B, KATNIP, KDM1A, KDM3B, KIAA0232, KIAA0319, KIAA0319L, KIF13B, KIFC3, KMT2C, KMT2E, KMT5B, KPNA3, KRT81, KTN1, KYNU, LAMA5, LGR4, LITAF, LMAN2,
LPGAT1, LRIF1, LRMDA, LRP10, LRP5, LRRFIP2, MACROD2, MAML2, MAML3, MAP1B, MAP2K4, MAP3K14, MAP3K2, MAP4K3, MCM7, MCU, MECP2, MEF2A, METAP2, MFHAS1, MICU1, MIS18BP1, MKI67, MLLT3, MLXIP,
MON2, MORF4L1, MPZL1, MSI2, MTCL1, MTDH, MTMR3, MTUS1, MUC5AC, MUC5B, MYADM, MYO1D, MYO9A, MYSM1, MZF1, NAP1L4, NBEA, NBEAL1, NCKAP5, NCOA2, NCOA3, NCOA7, NEBL, NFIB, NKTR,
NOSTRIN, NPC1, NPLOC4, NR2F2, NRP1, NSD2, NT5C2, NTN4, OPA3, OXSR1, PAFAH1B1, PAPPA, PARD3, PARD3B, PATJ, PAWR, PCDH9, PCED1B, PCM1, PCNX4, PCSK5, PDE10A, PDE4D, PDE8A, PDIA3,
PDIA4, PDLIM5, PER2, PHC3, PHF21A, PHGDH, PIAS1, PIKFYVE, PILRA, PKN2, PLA2G4A, PLCB1, PLCB4, PLEC, PLEKHA7, PLEKHH2, PLOD2, PLPP1, PON2, PPP1R13B, PPP2R5E, PRKAA2, PRKCSH, PRTG, PSMF1,
PTBP3, PTEN, PTK2, PTPN12, PTPN2, PTPRF, PTPRM, PUM2, QKI, QSER1, R3HDM1, RAB2A, RAB3GAP2, RAB5A, RABL3, RACK1, RALY, RAPGEF2, RBFOX2, RBFOX3, RBM25, RBM3, RBM33, RBM39, RBMS1,
RERE, RFX2, RGS20, RHOBTB1, RHPN2, RICTOR, RMND5A, RNASE3, RNF111, RNF115, RNF149, RNF34, ROCK2, RORA, RPL15, RPL7A, RPL8, RPLP0, RPRD2, RPS11, RPS6, RPS8, RPSA, RRBP1, RTN4,
SBF2, SCAF11, SCD, SCN9A, SCYL2, SERINC1, SESTD1, SETBP1, SETD7, SETX, SF3B1, SF3B2, SFMBT2, SFTPA2, SH3D19, SHLD2, SIK3, SLC22A3, SLC23A1, SLC45A4, SLC4A7, SLC7A1, SLC7A11, SMCHD1, SMG1,
SNX13, SOS1, SOX4, SP3, SPAG9, SPIDR, SPPL2A, SPPL3, SPRED2, SQSTM1, SREBF2, SREK1, SRGAP1, SRPK2, SRRM2, SSR2, ST6GAL2, ST8SIA4, STAG2, STK24, STRN3, SUMF1, SVIL, SYNGAP1, SYT1,
TAOK3, TBC1D15, TBL1X, TCERG1, TCF12, TCF7L2, TCP1, TCP11L2, TFPI, TGM2, THOC2, THRAP3, THSD4, THSD7A, TKT, TLK2, TMEM41B, TMEM87A, TMOD3, TNFAIP8, TNFRSF1A, TNRC6B, TOM1L1, TOP2A, TPM1,
TPM4, TPR, TRIO, TRIP12, TTC28, TTLL6, TXNRD1, UACA, UBA52, UBE2R2, UBE3C, UBR2, UBR5, UBXN7, UNC5D, UNK, UPF3B, USP3, USP34, USP48, VCAN, VPS13B, VPS54, VRK2, WDPCP,
WIPF2, WTAP, XPOT, XRN1, YAP1, YBX3, YEATS2, YY1, ZBTB20, ZBTB35, ZCCHC7, ZFYVE9, ZKSCAN1, ZMYM2, ZNF148, ZNF207, ZNF236, ZNF292, ZNF518A, ZNF532, ZNF638, ZNF644, ZNF652, ZSWIM6, ZZEF1
